Organism: Homo sapiens
Source: Enrichr library L1000 Kinase and GPCR Perturbations
Set type: genes differentially expressed after knockdown, knockout, mutation or overexpression of the named gene
Resource: https://clue.io/

Up-regulated or higher (300):
ABCC9 ACSBG2 ADAM20 ADAMTS6 ADGRG3 ALLC AMDHD2 AMPD2 ANKMY1 APAF1 APOBEC3F ARFGAP3 ARHGAP33 ARPIN ARVCF ASB1 ATG3 ATP6V1F ATP8B1 ATRX ATXN7L3B AVP B4GALT3 BBX BEAN1
BORCS8 BRF1 BTBD18 BTK C2CD2L CCDC134 CCDC28A CD37 CD84 CDH2 CDK7 CEP76 CGRRF1 CHRND CHRNE CLCC1 CLCN4 CLDN11 CLDN9 CNOT7 COQ8B CPVL CRACDL CRISP1 CRNN
CRYBG2 CT62 CXCR5 CYFIP2 CYP7A1 DAPP1 DDR2 DDX18 DDX6 DET1 DLEC1 DNAJC3 DYM DYNC2I1 DYNLT3 DYRK1B EBF2 EBLN2 EEF1A1 EGF EGR1 EIF3A EMCN ERBB2 ERCC4
ESPN ETF1 ETNK2 ETV1 FAM106A FAM66D FBXW12 FEM1C FFAR2 FGF21 FGF22 FGFBP1 FKBP6 FN3K FNDC11 FOXB1 FOXJ3 FYB1 FYN GDAP1 GLB1L GLI3 GOLGA2P5 GOLGA4 GP6
GPX5 GUCA2B GUCY2D H2AC13 HESX1 HLA-E HLA-F-AS1 HOXB5 HSD17B4 HTR1A IBA57 ICAM3 IKZF4 JMJD6 KCNJ14 KCTD17 KDM5A KIF13B KIN KIR3DL1 KIR3DX1 KSR1 L3MBTL1 LAMA1 LAMC3
LBX1 LGI1 LINC00597 LOC100294145 LOC399904 LOC644450 LOC729164 LOC79999 LRCH4 LRRC31 MEF2D MEOX2 MFAP3L MGAM MIS18A MKRN3 MOCS3 MPDZ MRPL46 MRPS31 MTHFSD MTRF1 MUC5AC MYEF2 MYL12A
NAIP NCDN NEB NEMF NEURL1 NGB NIPSNAP2 NOL7 NPAS1 NRIP2 NT5M OR7C1 OSBPL7 OSM OXCT2 PARP3 PARVA PCDHA10 PCDHGA8 PCMTD2 PDE4C PENK PFKL PGRMC2 PHF8
PIGB PIK3R4 PLA2G15 PLAA PMS2P2 PMS2P5 PNN POGLUT2 POLG POLR1B POT1 PPIA PPIEL PPP1R15A PPP1R37 PPRC1 PRDM8 PRDX6 PREX2 PRKACA PRKCG PRKRIP1 PRPF18 PSG11 PTCH2
PTENP1 RALGPS2 RAPGEF3 RARRES1 RBM47 RIF1 RPL23A RPL23AP7 RPL5 RPS13 RPS17 RPS18 RPS25 RPS29 RPSA RYR1 SEC24D SECISBP2 SEMA6A SENP6 SF3B5 SIGLEC7 SIRAL2 SIRPB1 SIT1
SIX5 SLC1A4 SLC22A3 SLC25A23 SLC2A4 SLC35E1 SLC45A2 SLC49A3 SLC66A2 SLC9A7 SLCO1C1 SLCO5A1 SMAD5 SMC3 SMURF2 SNAPC3 SND1-IT1 SNHG32 SPEF1 SPIDR SPINK5 SPTLC2 SS18 SSBP1 STRN3
STUB1 SUOX SV2C SWAP70 TACR1 TAPT1 TAX1BP1 TBXT TCL1B TEP1 TIPARP TMED10 TMED7 TMEM212 TMEM238L TMEM39A TMPRSS5 TMT1A TNFRSF10C TNFRSF8 TNK2 TNMD TOMM70 TRA2B TRIP12
TRRAP TTI2 TUBG2 UBE3A USP6 VDAC3 VPS37B VPS53 WDR44 XRCC1 YTHDC1 ZBTB40 ZC3H7B ZFHX4 ZFP36 ZFPL1 ZMAT3 ZNF14 ZNF160 ZNF205-AS1 ZNF274 ZNF44 ZNF669 ZNF721 ZNHIT1

Down-regulated or lower (300):
SHB, DNAAF8, B9D1, NCAPG2, ZWILCH, NECTIN1, MYCNOS, KCNG1, RGS19, PCYT1A, ORMDL2, SLC29A3, PRPH2, CD5, CNGA3, ZNF34, RNF41, SMG7, ZNF639, EMC1, PLEKHA5, SMARCD1, AP1G1, DHX57, HTR1E,
PCSK6, TBC1D13, SLC14A2, PHF7, ASF1B, TNFRSF10D, CNOT8, LPCAT3, PPT2, BMP3, INKA2, RPL39, SLC7A9, WDR25, GNPTAB, PLXNB1, ALOX12B, ABCC8, ZPR1P1, PLEKHA1, CYP2U1, PHOX2B, AIDA, PAPOLB, LRRC61,
CAMK2A, ALOXE3, FKRP, CARHSP1, HACD1, SNRNP27, SHLD2, ZFHX3, TLCD3A, ENTREP2, ZNF492, MBD4, PCIF1, ALG13, KALRN, INTS14, PYCR1, RPUSD2, DHX38, CNKSR1, AGL, AUNIP, CYSLTR1, FBXO42, GAPVD1,
TTC31, SH2D2A, SLC28A1, RIMS2, ATG13, LY6G6D, GGCX, RFXANK, RECQL, PEX5, NR2F6, CROCC, GMCL1, PARK7, CCR3, RRM2, GJB4, CST8, PBX2, TADA2A, TLE6, KCNMB4, CALHM2, KIF25-AS1, ALDH1B1,
ILRUN, ZNF286A, SNTB2, CRABP1, APOA4, MGC4859, INPP5D, BPNT2, NEUROG2, SORT1, SYT11, PCDH12, ENOX2, UCP3, PSMC3, TMPRSS4, NGRN, RHO, SMG7-AS1, TRIM2, PML, KRT3, MPC2, SREK1IP1, TMEM158,
PATZ1, LCK, TRIM14, ACVR2A, HSPA1L, CHRM2, SLC30A5, RNF5, FRMD4B, PRF1, GTPBP2, B3GALT4, SPSB1, ERAP1, KIF1C, PNMA1, NR2C1, AKAP8, PIGN, CA2, TRMT44, OR7A10, SULT1B1, STAB2, ZNF613,
AGAP1, CTPS2, KATNB1, PTMS, C10orf88, TMSB10, GLMN, MAD2L1BP, CHRNA2, UCKL1, ZFP64, OR2F2, TSPY1, GNMT, CASP10, SLC39A2, LILRP2, CAMK2N1, CTSF, PHF10, ZBTB33, PEX6, WASHC5, MAD2L1, JMJD4,
ANGPTL8, HDAC11, GPNMB, HTR3B, CPS1, CNOT1, DALRD3, GPC4, GLP1R, PKP3, FTSJ1, PRSS53, ASIP, KRT37, GFPT1, KLHL18, CCR8, SPCS3, RCAN3, MSH6, PAX9, PLEKHM1, FABP4, CYTH1, BAIAP2,
ST6GAL1, ASB13, GP5, MMP25, TPGS2, GNB1, NENF, TTTY2, FOXE3, KIF18A, PANX1, NEUROD6, DLX4, NOP14-AS1, MAN1A2, EPOR, OTULINL, ERVMER34-1, MSX2, PCGF1, SH3BGRL3, GUCY1B2, OSBPL10, IL3, SSTR5,
SCLY, NOP10, CHAT, CLEC1A, SNX17, MAN2C1, PRDM5, APOC1, PEX14, DLG4, TEX12, CEBPB, NPY6RP, USP6NL, MYOD1, CCNE1, TRD, NOS2, H2BC15, POPDC3, ABHD17B, PPP2R5A, MTHFR, SLC25A30, PDC,
CD5L, VPS4A, KLRD1, ZNF668, ARPC2, CBARP, TAOK2, MIS12, PAXBP1, OPN3, LINC01587, GPR12, RAG2, CENPO, PRKAR1B, OCEL1, EPN2, ING4, EIF2B4, ARHGEF28, AP5S1, PCDHB17P, SPTAN1, RCAN2, SIGLEC8,
PRR3, A1CF, WNT11, CDC20, TMEM176B, OTUD7B, SLC17A5, KIF11, LINC00588, SCN4A, JAK3, GINS3, KIF3C, IRS1, CTC1, NCKIPSD, GYPE, LTA, KCNA3, CDC7, TSBP1, HCRTR1, PLEKHG6, GNA11, CORT

Gene set: CELSR3 knockdown 96h A375
